Experiment: FLI1 KD HUMAN GSE27524 CREEDSID GENE 1612 UP
Species: Homo sapiens
Database: ChEA3 benchmark signatures
Content: genes that go up after a single transcription factor is knocked out, knocked down or overexpressed (GEO study)

Genes (289):
ABHD4, ADD3, ADGRL2, ADM, AFDN-DT, AHNAK2, ANGPT1, ANKRA2, ANKRD13C-DT, ANO10, ANXA4, APH1B, ARHGAP29, ARHGAP44, ARID5B, ARMCX1, ARSJ, ASNS, ATP2B1, ATP2B4, BBOF1, BEND5, BGN, BMP5, C1R,
CA12, CALD1, CCNG2, CDC42EP3, CDH10, CHAC1, CHST2, CLEC2B, CLIP3, CLU, COL1A2, COL3A1, COL5A2, COL6A3, CRABP2, CREB3L1, CRYBG1, CTH, CUL7, CXCL12, CXCL14, CYP1B1, DAAM2, DAB2, DCLK1,
DDIT3, DDIT4, DDX60, DIAPH3, DKK1, DLX2, DNAH7, DNAJB2, DNAJC15, DPYD, DZIP3, EHD3, EMP1, ENC1, ENOX1, EPS8, ERMP1, EYA1, FAM110B, FAM114A1, FAP, FAR2, FBN1, FDFT1, FERMT2,
FILIP1L, FLRT1, FOXC1, FOXO1, FRMD4A, GAS2, GDF15, GEM, GNAI1, GPNMB, GSE1, GSTT1, GUCY1A2, H1-0, H2BC21, HBP1, HDAC5, HEBP2, HEY1, HMGCL, HMGCS1, HMOX1, HOXB13, HOXB2, HS1BP3,
IFI44L, IFIT1, IFT70A, IGF2R, IGFBP5, IL10RB, IL11RA, INHBE, INPP4B, INSIG1, IQGAP2, ITGA4, ITGA6, ITPR1, JUP, KANSL1L, KAT6B, KCNMB4, KDM5B, KIFAP3, KLHL24, LARP6, LGR4, LIPA, LOX,
LPIN2, LRP10, LRRC17, LYRM9, MANBA, MAP3K7CL, MARCKS, MCTP1, MEF2C, MEIS2, MFAP4, MICAL1, MME, MOSPD2, MPDZ, MSRB2, MT1H, MT1HL1, MT1X, MT2A, MTUS1, MVP, MXD4, MYLIP, MYLK,
MYO18A, NBEA, NBR1, NDNF, NEDD9, NEFL, NEFM, NES, NID2, NKX3-2, NR3C1, NREP, NUPR1, NYNRIN, OLFML2A, OPTN, ORAI3, P4HA2, PALLD, PAX6, PCK2, PCTP, PDGFRA, PDGFRB, PDLIM1,
PEG10, PHF21A, PHLDA1, PI15, PIGV, PIP4K2A, PIR, PITX2, PLA2G4A, PLAC1, PLAT, PLAU, PLD1, PLK2, PNRC1, PPFIBP1, PPP1R26, PPP1R3C, PPP1R9A, PRPH, PSD3, PTGS2, PTX3, QPRT, RAB33A,
RAB8B, RBMS3, RFTN1, RFX3, RGS16, RGS20, RHOBTB1, RIN2, ROBO1, RPS6KA2, RPS6KA5, SASH1, SAT1, SCD, SELENBP1, SEMA3A, SERPINF1, SH3BP5, SIGLEC15, SLAMF1, SLC17A5, SLC2A14, SLC2A3, SLC30A1, SLC5A3,
SMAD3, SNAI2, SOBP, SORL1, SOSTDC1, SOX9, SPARCL1, SPATA20, SPATA6, SPATA7, SPECC1L, SPRY1, SPRY2, SREBF1, SSBP2, STC1, STK17B, STON1, SULT1E1, SUPT3H, SYK, SYT11, TCF7L1, TCF7L2, TDO2,
TENM3, TFAP2B, TGFB1I1, TGFBI, TGFBR3, THSD7A, TIMP4, TLE1, TLE2, TLE4, TM7SF2, TMEM100, TMEM14A, TMEM158, TMEM187, TMEM45A, TPCN1, TPK1, TRAF3IP2, TRIB3, TRO, TSC22D1, TSPAN31, TSPAN5, TTLL1,
TYRP1, UBE2H, UNC5C, VCAM1, VLDLR, WBP1L, ZBTB38, ZC2HC1A, ZCCHC24, ZFHX4, ZIC1, ZKSCAN7, ZNF423, ZNF804A
